Organism: Homo sapiens
Source: Harmonizome dataset Tahoe Therapeutics Tahoe 100M Perturbation Atlas
Set type: drug perturbation
Association: gene-drug perturbation associations by differential expression of gene following drug perturbation
Measurement: gene expression by RNA-seq

Increased expression (100):
EEF2, SEMA3A, ABL2, ZNF438, FRMD6, NAV3, PABPC1, FLNB, FRMD4A, HMGA2, HDAC9, LOC112694756, EXT1, ENO1, DLC1, HSP90AB1, STC1, SERPINE1, AGO2, HSPA5, ARHGAP22, IMMP2L, SGMS2, GAPDH, NAV2,
SAMD4A, EGR1, RPS4X, IFI16, AHNAK, JMJD1C, ELL2, ZSWIM6, MCTP1, UAP1, C2CD2, DGKI, FLNA, FHIT, NABP1, HSP90AA1, MAPKAP1, P4HB, MCL1, GFPT2, RAB7A, ZEB1, PGK1, SLC38A2, RCOR1,
EIF4G3, SP100, DST, IQCJ-SCHIP1, PBX3, HSPD1, RAD51B, PTPRG, ASAP2, SRRM2, RPS6, POTEF, PHLDA1, ASPH, BNC2, RPLP0, PPP1R15A, INTS6, ZBTB38, PHC2, PITPNC1, ALCAM, MT2A, MYC, RPL4,
EEF1G, RPL8, EXOC4, EFNB2, HERC4, SQSTM1, CALR, LRMDA, SSR3, SHC1, STAT1, RPLP1, ANXA2, LDHA, LPP, PDIA3, FTL, KLF10, ACTG1, TPM4, RPL23, IARS1, ASAP1, RPL35, ZBTB20

Decreased expression (100):
ITGB1 UBR5 RBM39 NUP58 PTK2 TAF1D PPP2R2A KMT2C IGF2BP2 RLF BTAF1 RPS2 USP3 RAD21 KDM6A UBA6 NFKBIZ CHD1 ZNF292 RBM25 NCKAP1 MAP4K5 KDM3A PRKRIP1 CELF1
ADAM17 OGA BRWD3 FRS2 SBF2 MARCHF6 CNOT4 PNISR PSME4 PUM2 TPD52 WDR43 NCOR1 SCAF11 WAC SREK1 TPT1 PTBP2 ECPAS FOXJ3 NEMF PICALM KAT6A DSCAM RB1CC1
SCAF8 TENT2 SPAG9 RBM33 MATR3 YTHDC1 PPP2R5E ARGLU1 ATAD2 CHIC2 G2E3 KPNA1 HELZ RAB6A ZFC3H1 GOLGA4 CDK17 PIAS1 ZFAND3 ZMYM2 BBX CLINT1 WSB1 MNAT1 ACTR3
SEPTIN7 HNRNPH1 TM9SF3 RAB3GAP1 TMF1 RTN4 PRRC2C NEK7 LRRC8C RNF24 PALS2 NIPBL NAMPT YEATS2 MTF2 ZNF654 CTNNB1 RAB18 TIAL1 RNF145 FOXO3 OLA1 SET FCHO2 AP2B1

Set: Oleic acid_RKO
Oleic acid perturbation in RKO cell line (Tahoe Therapeutics)
